Organism: Homo sapiens
Source: CM4AI KOLF21J CRISPRi Gene Perturbation Atlas, Harmonizome

Up-regulated genes (202):
ABCA8, ACE2, ACOT12, ADRB1, AGTR1, AK3, AKT1, ANGPTL4, ANGPTL5, ANKRD33, AP5Z1, APOH, APOL6, ASB11, ASTL, ATP6V0D2, AVPR1A, AVPR1B, BCL2L15, BHLHA9, C3orf85, CA8, CD160, CD300LF, CD34,
CELF6, CFAP45, CFHR4, CHPT1, CLCNKA, CLDN2, COMMD6, CORO1C, CRHBP, CRTAM, CXCL2, CYP1A2, DBX2, DDN, DIRAS2, DRD1, DSG1, DSPP, DUSP14, DYNLT2, ELFN2, ELOVL3, ENKUR, EXOSC7, F13B,
FAM163A, FAM240B, FAM9B, FGL1, FRK, FYRD1, GBX2, GFPT1, GIPC1, GJD2, GLI4, GNG5, GOLGA6B, GOLGA8M, GPR61, GPT, GPX5, GRAP2, HABP4, HAS1, HDC, HIC1, HLA-DMB, HMGB1, HRH4,
HTR3C, IBSP, IFNE, IGFBP7, IL1A, IL2RA, INSL6, ITGA7, KCNC2, KCNE1, KCNN4, KCNS2, KIF3A, KLB, KLHL34, KLHL41, KLRF2, KRT20, LALBA, LCORL, LGSN, LIN28A, LIPC, LRCH4, LRRD1,
MAJIN, MC5R, METTL25, MGST1, MOS, MROH2A, MT4, MUC17, NAA11, NDFIP2, NEUROD1, NOL7, NPL, NPY2R, NR2E1, NXPH4, OOSP1, OR10R2, OR11A1, OR3A2, OR51I2, ORM2, ORMDL1, OTOP3, PDYN,
PDZRN4, PGBD4, PIGG, PIM2, PIP4K2B, PMCH, PPP1R14D, PRG4, PRKACB, PRPH, PRSS38, PTAFR, PTGER2, RAB8B, RAG2, RASEF, RBMS1, RD3, RLN3, RNF14, RNF227, RPL15, RS1, SCNN1D, SELPLG,
SH3TC1, SIAH3, SLC18A1, SLC23A3, SLC25A47, SLC2A13, SLC30A1, SLC30A2, SLC30A8, SLC34A1, SLC39A12, SLC8A3, SLC9A3, SLFN14, SMIM31, SOX18, SPAG1, SPATA31C2, SPDYE11, SPMIP1, ST8SIA1, SYT15, SYTL4, TAS2R43, TAS2R5,
TBL3, TBX1, TESPA1, TEX12, TEX13D, TEX53, TGM6, TLDC2, TMEM132C, TMEM243, TMEM42, TMEM71, TPPP, TPRKB, TRIM8, TRPC5OS, TUBB1, TUBB6, TXNDC2, VPREB3, VPS33B, VPS37A, WNT7B, XPNPEP2, ZACN,
ZNF347, ZNF426

Silenced gene: SLC27A2
